Gene set: LJP005 HEPG2 24H-NVP-AUY922-0.12
Species: Homo sapiens
Database: Enrichr library LINCS L1000 Chem Pert
Set type: genes differentially expressed after treatment with a drug or compound
Resource: https://clue.io/

Up-regulated or higher (102):
ABCC4, ABL1, ACP3, AHSA1, APOD, ASMTL, ATP1B1, AUTS2, BAG3, BBX, BNIP3L, BTN3A2, C1orf115, C1orf54, C7, CCDC6, CCNG1, CD46, CD59, CD99, CFLAR, CFTR, CLDN5, CLU, COL4A5,
COQ8A, CTDSP2, CYTH1, DAB2, EPAS1, ERP44, FAXDC2, FBXO11, FLRT2, FNBP1, FOXJ3, FXR1, GLG1, GLUL, GPNMB, GSE1, HECA, HLA-DQA1, HOXB2, HSPA1A, HSPB1, HSPH1, IFRD1, IGFBP2, IGLL1,
IL7R, IST1, KAT6B, KLHDC10, KLHL24, LEF1, LTF, MBOAT2, MKRN1, MLF1, MME, MPZL1, MSMB, MXD4, MYO10, MYO5A, NDRG1, NEFH, NR2F2, NR4A3, OLFM1, OSBPL2, OSER1, P4HA2, PDE2A,
PLPP3, POR, PPM1A, PRDX6, PRKAR2B, RABEP2, RB1CC1, RDH11, RNASE1, RYBP, S100A8, SCGB1A1, SEC14L1, SGK1, SLC25A36, SLC5A3, TARP, TBC1D4, TXNIP, UBXN7, UGCG, WDR48, WIPI2, XPO7, YPEL5,
YY1, ZDHHC7

Down-regulated or lower (128):
ABCC3, ABCE1, ACSL5, AGT, AK1, AMDHD2, AMIGO2, ANKRD10, ASCC3, ASPH, BAZ1A, C2CD5, C6orf120, CA12, CCND1, CD24, CDC20, CDC42, CDKN1B, CHMP4A, CHST2, COA3, COL11A1, COL1A1, COL1A2,
COL3A1, DCPH1, DDX21, DESI1, DHRS2, DPH2, DUSP5, DUSP6, EMG1, ESR1, FABP5, FAM216A, FOLR1, GALE, GINS1, GLRX, GMPPB, GSTM3, HDDC2, HMGA2, HOPX, ID1, IER3, IFRD2, INAVA,
IPO4, KANK1, KRT19, LIF, LOC100505650, LSM5, LUM, MAB21L2, MEA1, MGP, MPZL2, MRPL12, MRPL17, MRPL20, NME1, NREP, NUTF2, ORMDL2, OXLD1, PAFAH1B3, PCMT1, PDGFRA, PFKP, PHLDA1, PHLDA2,
PLAAT3, PLAC8, PLN, PNP, POLR2L, POP4, POSTN, PPCS, PPP1R14B, PPP2R3C, PTP4A1, PTPRE, PYCR1, RBBP8, RHOB, RNF128, RXYLT1, SCAND1, SEC23A, SERPINA1, SERPINE1, SERPINE2, SFRP1, SFRP4, SLC16A3,
SLC25A11, SLC37A4, SOX9, SRM, STRA13, SYNCRIP, TAF10, TAF1D, TAGLN, THTPA, TIMM8B, TIMM9, TLCD3A, TM4SF1, TMEM14A, TMEM223, TNC, TNFRSF12A, TYMP, TYMS, UBE2A, UBE3C, UGDH, VCAN, XBP1,
ZDHHC6, ZNF593, ZWINT
